Organism: Homo sapiens
Source: Harmonizome dataset LINCS L1000 CMAP Chemical Perturbation Consensus Signatures
Set type: small molecule perturbation
Association: gene-small molecule associations by differential expression of gene following small molecule perturbation
Measurement: gene expression by L1000 assay

Increased expression (214):
TPX2, SNRNP25, FUBP1, ORC1, DCLRE1B, CENPA, OLFM1, ZBTB14, MTO1, PSMC4, RPA2, KIF18A, KIF20A, MKI67, PSRC1, EIF3K, ZFY, GLMN, AURKA, CDC25A, NDUFS3, CHEK1, GLE1, PSMB3, RFXAP,
TMPO, MRPL49, SPC25, BIRC5, IRF8, BUB1, ANKRD49, PSMC1, SUMO1, EMC3, CDK12, DEPDC1, MRPL22, CDCA8, GPATCH1, PUS3, EAF2, E2F8, SENP5, ATP5PF, SMG8, EXO1, ZNF16, HNRNPC, NDUFA2,
UNC119B, WDCP, LSM3, TIAL1, NCAPH, ERCC6L, AUNIP, RBM42, PSMD3, DIRAS3, ABT1, PTTG1, SCNM1, ZMYM6, FBXO5, ATAD5, OXSM, CRKL, BNIP1, SMAD9, STMN1, PRIM2, CCDC88C, SZRD1, SPAG5,
KIF15, MCM10, LSM1, DONSON, NDC1, USP16, CDC6, CDCA3, TARBP2, DSCC1, PAFAH1B2, USP39, RNGTT, SKA1, SETMAR, RPS6KB1, TTK, PLK1, SNRNP40, TYW1, INTS12, CDKN2C, NCAPG, GEMIN2, RPL35A,
ARHGAP19, VPS33A, CSTF2, FOXN2, SESN1, ASNSD1, RBM14, CDC23, ASPM, BORA, NDST4, OIP5, KIF23, GID8, ZFP30, TBCB, PIP4K2B, HJURP, COIL, ZFP36L2, COPS2, NOL11, KANSL2, FAF1, RAD54B,
SUGP1, ZDHHC3, THAP1, CCR2, UQCRFS1, PFDN1, DARS2, CARTPT, GABPA, CEP97, DHFR, PPIG, SAE1, HMGN3, RAF1, TAF12, TAF7, CAND2, SNRPF, CDC25C, TROAP, FNTB, COX6B1, NDC80, GRB2,
PDCD5, PUS7L, DOLPP1, TTI2, BAG4, BCAS2, MRPL35, DNAJC8, PLK4, NUDT1, GSTA4, MRPL39, TBC1D2B, ATP8B4, RNF7, CDKAL1, FOLR2, ZNF175, CITED2, PRPF38B, PSMC2, SS18L2, FKBPL, ZBTB5, PLEK,
TOMM22, MED1, ABRAXAS2, ARHGAP11A, RNASEH2A, LIN7B, TFEC, CRELD1, RCHY1, PNN, GINS3, DBF4, KIF20B, HAUS5, CSTF3, VPS45, ITGB3BP, TUBA1B, DCTN3, HDAC3, GLO1, POLB, ORC3, RWDD1, EIF2B3,
FOCAD, VCPIP1, SLC35A1, S100B, USP18, SLF2, CATSPERB, STIL, ATXN7L3B, POLQ, PARP2, NUSAP1, BCCIP, CCHCR1

Decreased expression (188):
FOSL1, PHLDA1, DUSP5, NAMPT, IGF1R, TRIB1, ALDH1A3, DUSP6, UPP1, TNFAIP2, MAFF, PHLDA2, GDF15, PHC2, TSPAN14, LIF, KLF6, TNFRSF12A, TRIO, EGR1, DDX10, S100A6, HK1, TGFB1I1, R3HDM4,
INHBA, RIPOR1, ITPR3, KLF10, SERPINE1, IER3, NPAS2, IL1A, ARID5B, ADAM8, DUSP4, NFKBIE, KDM6B, HS3ST2, DKK1, CAPRIN2, SLC20A1, PDGFA, GLRX, MNT, TTC19, SPRY4, MCL1, TM4SF1, LAD1,
F2RL1, SFN, INAVA, FOSL2, RGS12, EMP1, VPS37B, ADGRG1, NFATC1, PER2, MAST4, FDFT1, TSC22D1, FJX1, CDH4, NEDD9, IL5RA, LTBR, RNF24, RUFY2, COL6A2, LAMB3, GPRC5B, CLCF1, OSBPL10,
SMAD3, CARD10, ARL4C, GSDME, TICAM1, EFNB3, CSN2, ARAP3, CHSY1, TACSTD2, ARF6, MEGF6, WDR45, BCL2L1, LRRC8E, PLCB1, IER5, PLAT, CRYBG1, ELK3, RAI14, DPH2, MEAK7, TOMM34, TPT1,
FN1, KRT81, IRS1, SLC6A4, TLE1, LDLR, DVL1, GJB3, AXL, PGGHG, LALBA, CAVIN3, MSLN, DDX21, RHBDF1, ETV4, FRAS1, RASAL2, SH3GLB2, KLF7, PTPRE, NBL1, SPINT1, PXN, LIMS1,
HMGCS1, EPHA2, CTSL, CLCN7, THSD4, UXS1, S100A11, SPATA2L, TUT7, ARHGAP29, CSNK1E, CD55, NDE1, PLXNA1, SPRED2, CA6, ABL2, RTN4, ANKRD11, DPYSL2, ATP11B, PORCN, GTPBP2, TGFBI, ZNF706,
PLIN2, POMT2, KHNYN, SMAD2, RIN3, SERPINB5, SCNN1B, NCK2, MAP2, IRAK1, MFSD6, LOXL2, SLC25A37, SDC4, CEBPB, FXYD5, SIN3B, AKT3, YWHAZ, PTK6, BAIAP2, CSNK1G2, SPRY1, SLC75A1, KRT4,
PDLIM2, TRIB3, B4GALT6, OPLAH, DGKA, CHST1, SLC35F2, FGFBP1, CREB5, MICAL2, MAGEC1, KIFC3, BIN3

Set: BRD-K41031262
